# LJP008 A549 24H-RG-108-3.33

Organism: Homo sapiens
Source: Enrichr library LINCS L1000 Chem Pert
Set type: genes differentially expressed after treatment with a drug or compound
Resource: https://clue.io/

Up-regulated or higher (8):
HPGD, FIS1, GSTZ1, CRABP1, CTNNAL1, ACAT2, LY6E, CD44

Down-regulated or lower (11):
- ANPEP (alanyl aminopeptidase, membrane)
- GFOD1 (Gfo/Idh/MocA-like oxidoreductase domain containing 1)
- KCTD12 (potassium channel tetramerization domain containing 12)
- KRT14 (keratin 14)
- KRT17 (keratin 17)
- NNMT (nicotinamide N-methyltransferase)
- PECAM1 (platelet and endothelial cell adhesion molecule 1)
- PTGDS (prostaglandin D2 synthase)
- RARRES1 (retinoic acid receptor responder 1)
- SGCB (sarcoglycan beta)
- VCAN (versican)
